Set: Chlorhexidine (diacetate)_BT-474
Species: Homo sapiens
Database: Harmonizome dataset Tahoe Therapeutics Tahoe 100M Perturbation Atlas
Description: Chlorhexidine (diacetate) perturbation in BT-474 cell line (Tahoe Therapeutics)
Set type: drug perturbation
Association: gene-drug perturbation associations by differential expression of gene following drug perturbation
Measurement: gene expression by RNA-seq

Increased expression (100):
ERBB2 ANKRD36C TRPS1 THSD4 RPL23 SET INPP4B LPP NTN4 ST3GAL1 NEDD4L ABCC3 RIMS2 IFI6 TRAPPC9 EXT1 CTNND1 HNRNPA1 EFNA5 TRIO ELOVL5 TC2N DTNA CATSPERB MYH9
CEP250 PBX1 SRCIN1 MLPH MYO5B MSI2 PMEPA1 RPS12 KAZN SAMD12 CREB5 GSE1 TENM2 RPS3 HNRNPH1 SMYD3 MED13L DOCK5 ITGA2 IGFBP5 BCAS1 RPL37A TPM3 ANK3 OSMR
DDX5 NRP1 SHROOM3 ZFAND3 HNRNPA2B1 RPL26 MYO1B PSMD3 PATJ RARRES1 IL1RAPL2 RPL30 LGALS12 KLF6 SLC24A3 ALCAM STS IMMP2L EHMT1 SFPQ DIP2C SLC12A2 SAMD4A MACF1 RPL12
TMEM45B NRIP1 SGMS1 NHS ARHGEF10 CEMIP CDC42BPA RAI14 LASP1 AFF3 SERPINB3 TXNRD1 VPS13B PLCB1 PTPRK ETV6 RPL7 AHR KRT18 VAPB TTC6 NAALADL2 PAWR TAB3 TCF12

Decreased expression (100):
GAPDH FTH1 SERPINA3 PABPC1 ACTG1 POTEF HMGCS1 P4HB HSP90AA1 RPL19 TMEM123 CLTC RAB7A CCNI HSP90B1 CALM1 APLP2 PRR11 SCD PKM PPDPF INTS6 HSPD1 MT2A WASF2
PCBP2 ZFP36L1 HSPA5 FBXL20 SMC4 NUCKS1 ZC3H11A TUBA1B KDM2A ASPM UBC GPRC5A YWHAB TMEM165 LOC112694756 NCOA3 SETD5 SETX PSMB3 RAB22A PDIA3 SMG1 KDM5B ANKRD12 PERP
NUFIP2 RPS6 FADS2 DYNLRB1 CBX3 RTN3 VEGFA WDR45B HILPDA TOB1 WSB1 RPLP0 BBX GNAS ATAD2 VCL LY6E TOP2A LMAN1 GRB10 CYP51A1 GGNBP2 IPO7 BIRC3 LDHA
MARK2 ECT2 ATP5F1B CHCHD2 ACBD3 STAU1 ZSWIM6 RBPJ RPL8 SEC24A MAP1LC3B TAPBP FOXO3 KMT2E UBA6 RPL28 USP34 BAZ2A VDAC1 CLDN7 EIF1 TUBB RTN4 ZNF207 DEK
